# phenazopyridine-5758

Organism: Homo sapiens
Source: Harmonizome dataset CMAP Signatures of Differentially Expressed Genes for Small Molecules
Set type: small molecule perturbation
Association: gene-small molecule associations by differential expression of gene following small molecule perturbation
Measurement: gene expression by microarray

Increased expression (100):
- ABCG1 (ATP binding cassette subfamily G member 1)
- AGFG2 (ArfGAP with FG repeats 2)
- AKR1C1 (aldo-keto reductase family 1 member C1)
- ALDH3B2 (aldehyde dehydrogenase 3 family member B2)
- APBA1 (amyloid beta precursor protein binding family A member 1)
- APOE (apolipoprotein E)
- APOM (apolipoprotein M)
- ARPIN (actin related protein 2/3 complex inhibitor)
- ARVCF (ARVCF delta catenin family member)
- BBC3 (BCL2 binding component 3)
- CAMK2A (calcium/calmodulin dependent protein kinase II alpha)
- CAMSAP1 (calmodulin regulated spectrin associated protein 1)
- CCDC57 (coiled-coil domain containing 57)
- CCZ1 (CCZ1 vacuolar protein trafficking and biogenesis associated)
- CD79A (CD79a molecule)
- CDKN1C (cyclin dependent kinase inhibitor 1C)
- CEACAM1 (CEA cell adhesion molecule 1)
- CHAC1 (ChaC glutathione specific gamma-glutamylcyclotransferase 1)
- CHAT (choline O-acetyltransferase)
- CHRNG (cholinergic receptor nicotinic gamma subunit)
- CLCN6 (Cl-/H+ antiporter 6)
- COL9A3 (collagen type IX alpha 3 chain)
- CREM (cAMP responsive element modulator)
- CRHR2 (corticotropin releasing hormone receptor 2)
- CSF1 (colony stimulating factor 1)
- CTSS (cathepsin S)
- DDIT3 (DNA damage inducible transcript 3)
- DLGAP2 (DLG associated protein 2)
- DNAJB12 (DnaJ heat shock protein family (Hsp40) member B12)
- DNAJC4 (DnaJ heat shock protein family (Hsp40) member C4)
- DNMT3A (DNA methyltransferase 3 alpha)
- DOCK9 (dedicator of cytokinesis 9)
- EDNRB (endothelin receptor type B)
- EFNA3 (ephrin A3)
- ERG28 (ergosterol biosynthesis 28 homolog)
- F9 (coagulation factor IX)
- FAABTP (fatty acid amide binding transmembrane protein)
- FCMR (Fc mu receptor)
- GABARAPL1 (GABA type A receptor associated protein like 1)
- GK (glycerol kinase)
- GRTP1 (growth hormone regulated TBC protein 1)
- H4C2 (H4 clustered histone 2)
- HAO2 (hydroxyacid oxidase 2)
- HIVEP3 (HIVEP zinc finger 3)
- HMOX1 (heme oxygenase 1)
- IGL (immunoglobulin lambda locus)
- IL2RG (interleukin 2 receptor subunit gamma)
- INSIG1 (insulin induced gene 1)
- KHK (ketohexokinase)
- KLF4 (KLF transcription factor 4)
- KRT38 (keratin 38)
- KRT86 (keratin 86)
- LIPE (lipase E, hormone sensitive type)
- LRRN3 (leucine rich repeat neuronal 3)
- MTMR8 (myotubularin related protein 8)
- NDNF (neuron derived neurotrophic factor)
- NMBR (neuromedin B receptor)
- NPC1 (NPC intracellular cholesterol transporter 1)
- PASK (PAS domain containing serine/threonine kinase)
- PAWR (pro-apoptotic WT1 regulator)
- PBX2 (PBX homeobox 2)
- PCDHGA3 (protocadherin gamma subfamily A, 3)
- PECAM1 (platelet and endothelial cell adhesion molecule 1)
- PFKFB2 (6-phosphofructo-2-kinase/fructose-2,6-biphosphatase 2)
- PLEKHB1 (pleckstrin homology domain containing B1)
- PMFBP1 (polyamine modulated factor 1 binding protein 1)
- POMT2 (protein O-mannosyltransferase 2)
- PRAMEF12 (PRAME family member 12)
- PRDM2 (PR/SET domain 2)
- PRKG2 (protein kinase cGMP-dependent 2)
- PRR5L (proline rich 5 like)
- PRSS22 (serine protease 22)
- PRX (periaxin)
- PVR (PVR cell adhesion molecule)
- QTMAN (queuosine-tRNA mannosyltransferase)
- RASAL2 (RAS protein activator like 2)
- RPL10 (ribosomal protein L10)
- SATB2 (SATB homeobox 2)
- SEMA4A (semaphorin 4A)
- SEMA7A (semaphorin 7A (JohnMiltonHagen blood group))
- SIL1 (SIL1 nucleotide exchange factor)
- SIRAL2 (SIR2 antiphage like 2)
- SLC17A7 (solute carrier family 17 member 7)
- SMC1A (structural maintenance of chromosomes 1A)
- ST3GAL5 (ST3 beta-galactoside alpha-2,3-sialyltransferase 5)
- STRA6 (signaling receptor and transporter of retinol STRA6)
- STX3 (syntaxin 3)
- SYNGR3 (synaptogyrin 3)
- SYT12 (synaptotagmin 12)
- SYT17 (synaptotagmin 17)
- TAL1 (TAL bHLH transcription factor 1, erythroid differentiation factor)
- TFEB (transcription factor EB)
- TGFA (transforming growth factor alpha)
- TNFSF18 (TNF superfamily member 18)
- TP53I11 (tumor protein p53 inducible protein 11)
- UPF3A (UPF3A regulator of nonsense mediated mRNA decay)
- UTY (ubiquitously transcribed tetratricopeptide repeat containing, Y-linked)
- VWA5A (von Willebrand factor A domain containing 5A)
- ZIC4 (Zic family zinc finger 4)
- ZSCAN32 (zinc finger and SCAN domain containing 32)

Decreased expression (97):
ACKR3 AEN AFAP1 ALPK1 AMDHD2 ANXA10 APOL6 ARHGEF28 ASH1L B4GALNT1 BAHD1 BTBD8 C9orf40 CCDC9 CDON CENPO CNGB3 CNNM4 CYP17A1 CYP2B7P DBF4B DBR1 DENND2D DNAH7 FAM184A
FAM222B FER FGL1 GABRB2 GAL3ST4 GDAP1 GHR GLCE GNL1 GRB7 GTF3C5 H3C2 HDAC4 HDAC5 HOXA4 HROB IL12A IL1RAPL2 IMPACT KBTBD11 KLF3 KRT9 LMCD1 LNPEP LRP3
MACF1 MAP1S MDFI MECR METTL1 METTL25B MFGE8 MOB3B MTNAP1 MYLIP NDE1 NDP NME5 NPHS2 OSMR OTULINL PC PCOLCE PITPNM1 PLAC8 PLCG2 POLR1F PRMT7 RAB3IL1 RHOBTB2
RPL13P5 S100A3 SCAI SCN10A SERPINB2 SH2D2A SLC14A1 SLITRK5 SPRYD7 SUGCT SYTL2 TAGLN TANC2 TCEAL2 TENM1 TFAP4 USP18 VEZT ZMAT5 ZNF768 ZNF862 ZNHIT2
